Gene list: RU-58841
Species: Homo sapiens
Database: Enrichr library LINCS L1000 Chem Pert Consensus Sigs
Set type: genes differentially expressed after treatment with a drug or compound
Resource: https://maayanlab.cloud/sigcom-lincs/#/Download

Up-regulated or higher (249):
ADAMTS1, ADAT1, ADI1, AHR, ALCAM, ALDH1A3, ALDH3B2, AMDHD2, ANKRD27, APEX1, APOBEC3B, AREG, ARPP19, ASS1, ATP9A, AURKB, AXL, AZGP1, BAIAP2, BEX4, C1QA, C1QB, CA2, CARMIL1, CCL13,
CCL2, CCL8, CCNB2, CCP110, CCR7, CD200, CDC45, CDC7, CENPM, CEP70, CFB, CFH, CH25H, CHEK1, CHN1, CISH, CLC, CLDN3, CLEC10A, CLEC3B, CLIC5, COL14A1, COMP, CPA3, CRABP1,
CRABP2, CUTA, CXCL12, CYP4B1, CYTIP, DAAM2, DAXX, DCUN1D4, DERL1, DNA2, DNALI1, DOK5, DSCC1, DTL, DUSP2, E2F3, E2F8, EFEMP1, EGR1, ELN, EML1, EPB41L3, ERBB4, EREG, ESRP1,
EXT1, FANCI, FAP, FASTKD3, FBLN5, FBN2, FBXO11, FCER1A, FCGR2B, FGFR2, FGFR3, FNBP1, FOLR1, FRZB, FTH1, FTO, GAB2, GALNT12, GCA, GCG, GDE1, GGCT, GINS4, GLS, GMPS,
GNA15, GNAI1, GREM1, HAUS3, HEATR1, HELLS, HERC2, HMGCS2, HOXD1, HSD17B2, HSPH1, HTATIP2, IARS2, ID1, IER5, IFITM2, IGFBP2, IKZF1, IL1R1, IL1R2, IL27RA, ILF2, INHBA, ISYNA1, KCNN4,
KDM5D, KIF14, KLK5, KRT23, KRT7, LAPTM4B, LEPROTL1, LPAR6, LSM5, MAB21L2, MAD2L1, MAGEA3, MAGEA6, MAGEB2, MCM2, MCM5, MDK, MEIS2, MFAP2, MPO, MRTFB, MTX2, MUC16, MYB, MYH10,
MYO1B, NBEA, NFATC4, NMU, NOS3, NOTCH1, NPTX2, NR4A2, NUSAP1, NXN, ORC1, ORC6, OXA1L, PAF1, PAPSS2, PCGF3, PCLAF, PDE2A, PDE4B, PDGFRA, PFAS, PIP, PLAGL1, PLK2, PLPP2,
PMP22, POLG2, PRG2, PRKCH, PROM1, PRPF4, PRPS2, PRTN3, PSTPIP2, PTPRC, PUF60, QPRT, RAD51AP1, RAPGEF5, RNASE1, RPA3, RPS4Y1, RUNX3, SAMSN1, SCGB1D2, SCGB2A1, SCRIB, SDC1, SDC3, SDHA,
SEMA3A, SEMA4C, SEMA4D, SHCBP1, SLC16A6, SLC20A1, SLC26A3, SLC39A4, SNRPA, SOCS5, SORL1, SOWAHC, SPINT1, SPON1, SPRY4, SRD5A1, SST, ST6GALNAC5, STAP2, SYNC, TENT4A, TFAP2C, TFR2, THBS1, THBS2,
THG1L, TIMP3, TM4SF1, TMEM176B, TNFRSF21, TOX, TPSAB1, TPSB2, TRAPPC3, TRIP13, TSC22D1, TSPAN4, TTK, TYMS, UCP2, UGT2B28, USP46, ZNF184, ZNF217, ZNF264, ZNF304, ZNF551, ZNF586, ZNF623

Down-regulated or lower (246):
CDH3, ADRB2, PDZK1IP1, SPINK2, HMOX1, AP1S2, HSPB8, PCDH9, CRAT, BCL3, TLR4, ENPP1, CD83, ZBTB38, TXNIP, ABHD4, FN1, IFI27, ZFP36L1, ADGRG2, PKP1, SLN, RPS26, CAPG, STEAP1,
HLA-E, ALDH1A1, XPO7, DNAJB2, MMP7, KRT15, DNM1L, DAPK1, PTGDS, HOPX, ADAM10, ERP29, PLN, ARHGAP6, JAKMIP2, IQGAP2, RBM34, KCNJ16, LAT2, IL2RG, CXCL8, NUDT9, ARHGEF12, VPREB3, PPM1H,
SMOX, ICAM2, VLDLR, HECTD4, CLCN3, ODC1, S100P, NVL, ABCA3, MYLK, MAP2K5, ATF3, APOC2, ERAP2, CDKN2A, CSTA, PPP1R1A, MMP12, SERPINB5, GBE1, VSNL1, SQSTM1, BEX1, CES1, PLA2G2A,
PGAM1, TRPM4, LGALS1, RIN2, PLS3, CST3, NEFH, ZIC1, IFI44L, SPP1, RETREG1, USP18, SNCA, BTG1, ADM, CXCL2, LGALS3, PPP1CC, PAN2, ANXA5, BLNK, CA9, WASHC4, HOXB13, PYGB,
HEXB, TGFBR3, ABCG2, NR2F2, BRD2, DMBT1, ITGB7, LAMB1, CCL20, MAPKAPK2, DUOX2, NDRG1, NRIP3, RNH1, MAFB, SELENOP, CX3CR1, DHRS7, GJA1, PLAAT3, UNC13B, TFF3, UCHL1, NR0B1, RNF167,
PHLDA1, LTF, TSPAN1, SCAND1, SRC, S100A10, IRF8, CTSE, DUSP5, TPM4, TCL1A, GZMB, CXCL3, LAPTM5, TSPAN13, SLC7A7, BPHL, SLC6A14, SSBP2, TSPAN8, IFI6, PEG3, E2F2, LAMP5, GZMA,
MORC4, CKM, SULT1C2, TGFBR2, TIMP4, DEPP1, CEBPA, HLA-B, CTSH, CAPN6, RHOB, DSG3, TMEM255A, GLIPR1, MAST2, CD52, PAX8, SCML1, NFKBIE, LAIR2, IGFBP5, NKX2-2, LYZ, VCL, FHL1,
ECM1, TYROBP, GALNT7, LIPG, NRN1, PKM, GLDC, G0S2, REG1A, PLOD2, NCAM1, GPC3, ARHGEF6, AGR2, PPP1R12A, BIRC3, CYBA, NELL2, ACAT2, TENM1, TFF1, CORO1C, TFEB, F3, DHDDS,
NUDT11, TUBB2A, SERPINA3, FLNA, MARCKS, LYN, ZBTB20, DDIT3, CTSB, CPVL, GDF15, HLA-DMB, GLG1, VNN1, NPY, ZNF185, SERPINA1, RAC2, CIAO3, KDM3A, PITX1, RGS5, ATP10D, ITGB1BP1, ACTA1,
SPINK1, ABHD6, VEGFA, FNDC3B, CD9, GCNT3, AKR1B10, DES, NMB, PPP1R13B, CLEC11A, GSTA4, ATP6V1D, IL1RN, MATN2, HGD, PRR7, PCP4, FCER1G, PF4, DIRAS3
